Organism: Homo sapiens
Source: Enrichr library LINCS L1000 Chem Pert Consensus Sigs
Set type: genes differentially expressed after treatment with a drug or compound
Resource: https://maayanlab.cloud/sigcom-lincs/#/Download

Up-regulated or higher (245):
ARG2, COL4A5, TRIB2, TSNAX, REG3A, ARNT2, RPN2, TENT5A, RBM3, DNAJC12, GNAS, MAK16, DNAJC6, CD320, MCCC2, DEFA6, MYO1D, EMILIN1, ZNF217, CRP, EPB41L4B, GRB7, HOXB6, CFB, BID,
ELP1, NELL2, PHF20, BASP1, CLGN, ITPR3, DDX42, KCNH2, LGR5, SLC25A16, INHBA, OS9, RRS1, TMX4, MMP11, SYNGR2, ITGBL1, SEMA3F, SLC37A4, ZC3H12A, FST, FOXA1, SAR1A, DEGS1, ZEB1,
AEBP1, GATA2, ATG4B, FABP6, ZBED1, CCNB1, TNFSF10, DACH1, PXN, TSPAN12, TGM2, RIN2, PSD3, TPSAB1, KCNK3, ABCG1, SIK1, F2RL1, NR2F1, FASTKD3, GOLGA8A, KRT7, AVPI1, TOX3, NID2,
ACSM3, BIRC3, CDCP1, AGR2, UCP2, FGFR3, CD40, ADIPOR2, DLX2, ASL, SH3BGRL, PIK3CB, TPD52, PPM1H, ITIH3, TFR2, JCHAIN, PDZD8, NFE2, TMBIM4, TGFBI, KLRB1, TBX3, MMD, GLS,
TRAPPC3, DCXR, PDE10A, ROBO1, SORD, TGFB1I1, TACC3, CDA, LIMCH1, GNA11, HHEX, BMP4, CKB, GALNT7, PRKCA, CLDN1, ABCC5, ITGAV, YKT6, GOLM1, LRRC15, PF4, FAM171A1, SLC38A10, AKR1B1,
HEPH, CSRP1, TMEM45A, NUSAP1, COL9A2, NUCKS1, TRIB3, NPTX2, WASHC4, LUM, P3H2, AURKA, RNF43, SPEN, CIAO3, DNAJA1, ZNF266, TMC6, PCNA, EXT1, UGT2B17, LEF1, PRPS1, CSGALNACT1, MOCOS,
FNDC3A, SMAD1, TPSB2, IGFBP1, ADGRE5, PIP, KRT17, IRAK3, HAT1, SH3BP4, NVL, ABCC1, NUP62CL, UBR4, NOP56, PDE4A, RRM2, LRBA, PKP4, TUBA4A, POLE, EPHB2, EIF3A, IKZF1, PRAME,
PDGFRA, PRKACB, IRS2, CHMP6, SLC44A4, TSPAN8, CHMP4A, PIGB, ST18, CXCL1, CANT1, NTS, DUSP6, FKBP4, PIP4K2A, RPS6KA5, RHOBTB3, TCIM, PLAT, IPO13, HSPA8, KIF2A, GPRC5C, CCP110, SPCS3,
COL6A2, TPCN1, FKBP11, KIF1B, FCER1A, HSPG2, OLFM4, ALOX5, SERPINA7, MET, TFPI2, LAMB1, COL10A1, SPOCK2, QPCT, NUP50, GCHFR, GSPT2, MICALL2, STK39, FABP1, DGKD, IL7R, DUOX2, HOXB7,
NARF, PTGES, ZMYND8, SMC1A, LCMT2, UGDH, DEFA5, VAMP8, TRAF5, SRSF6, COCH, SLC25A14, REG1A, CPS1, PTP4A2, PIEZO1, ABCC4, MAP3K5, GPRC5A, SDC1

Down-regulated or lower (246):
ABCA8, ABCG2, ACADM, ACTA1, ADCY2, ADGRL2, AK4, AK5, AKAP12, AKR1C2, ANXA1, ANXA2, ANXA5, APOD, AQP1, AQP4, ASCL1, ATP1A2, ATP2B4, BCL2A1, BCL6, BEX1, BIN1, BPIFA1, C1QA,
CALCA, CALHM2, CAPG, CCK, CD36, CDC20, CGRRF1, CHI3L1, CHMP1B, CHRDL1, CLIC3, CLU, CNOT4, COG7, COXFA4L2, CRABP1, CRABP2, CRCT1, CRNN, CRYAB, CSRP2, CSTB, CTSE, CTSH, CX3CL1,
CX3CR1, CXCL14, CYP4B1, DAPK1, DDX3Y, DKK1, DMTF1, DNAJB4, DNAJB6, DOK5, DPYSL2, DSG3, DYRK3, ECM1, EGR3, EIF1AY, EMP1, EMX2, ENDOD1, ESR1, ESRP1, EXOC5, FABP4, FABP5, FABP7,
FHL1, FLRT3, FMO2, FMOD, GAB2, GABRP, GAPDH, GATC, GLUL, GM2A, GNA14, GPM6B, GSTA4, GYPC, HLA-B, HLA-DRA, HLX, HOPX, HPGD, HSPB6, HSPB8, IER5, IFI27, IFI6, IFITM3,
IMPA2, IRF8, ITGAE, JAM2, KANK1, KDELR1, KDM5D, KLK12, KLK13, KLK5, KRT5, KRT6B, LAMA2, LAT2, LDB2, LGALS1, LPCAT1, LPL, LPXN, LRRC17, LSM5, LY6D, LY86, LY96, LYPLA1,
MAOB, MATN2, MEF2C, MEIS1, MGP, MGST3, MKNK1, MME, MMP9, MOXD1, MT1E, MT1G, MT1H, MT1X, MTUS1, MYBPC1, MYL1, MYL12A, MYL2, MYL6B, MYOF, NDRG2, NPIPB3, NRIP3, NRP1,
NTRK2, NUDT9, NXT2, OLFML3, OXTR, PACSIN3, PEG3, PELI1, PFN2, PKP1, PLPPR4, PNMA2, PODXL, POSTN, PPP1R3C, PRNP, PROM1, PRR7, PTGIS, PTHLH, PTN, REEP1, REV3L, RFTN1, RGS10,
RGS4, RHCG, RIDA, RIMBP2, RIPOR2, RNASET2, ROPN1B, RRAS2, S100A10, S100A14, S100A8, S100A9, SASH1, SCAMP1, SCG2, SCNN1B, SCRG1, SERPINB2, SFRP1, SFTPA2, SFTPB, SFTPC, SGCB, SH3YL1, SIRT3,
SKAP2, SLC16A1, SLC7A5, SMPX, SORBS3, SPARCL1, SPATS2L, SPINK5, SPRR1A, SPRR2B, SPRR3, SPTLC1, STC2, SYNM, TEX10, TFPI, TGFBR2, THBS4, THOC7, TLR4, TMEM100, TMEM14A, TMPRSS11E, TNNC1, TNNT1,
TPBG, TPD52L1, TRHDE, TRIM22, TTC39A, TTN, TTYH1, TXN, TXNL1, UBE2H, UBFD1, UGCG, VEGFD, WIF1, XYLT1, YES1, ZMAT3, ZNF586, ZNF665, ZNF706, ZSCAN18

Set: MK-0893
